# Genes Changed In Chat-expressing Interneurons Of zQ175DN Vs WT PMID32681824

Organism: Mus musculus
Source: Enrichr library HDSigDB Mouse 2021
Set type: gene signatures collected for Huntington's disease research
Resource: https://www.hdinhd.org/

Genes (1205):
Abca3, Abca5, Abca7, Abcb9, Abhd14b, Abhd18, Abi2, Abl1, Ablim1, Abr, Abtb2, Acap2, Acat1, Acin1, Acly, Acot7, Adam17, Adam22, Adarb1, Adarb2, Adcy1, Adprs, Aff2, Aftph, Agbl4,
Agpat4, Agps, Ahdc1, Ahi1, Akap13, Akap8l, Alcam, Alg5, Ambra1, Ammecr1, Anapc5, Ankef1, Ankfy1, Ankhd1, Ankrd11, Ankrd13c, Ankrd13d, Ankrd17, Ankrd24, Ankrd6, Anks3, Ano4, Anxa7, Ap1b1, Ap3b2,
Ap3m1, Ap3s1, Ap3s2, Apba1, Apbb2, Aplp2, Arf1, Arfgap3, Arfgef2, Arglu1, Arhgap10, Arhgap12, Arhgap23, Arhgap32, Arhgap39, Arhgap5, Arhgef40, Arhgef7, Arhgef9, Arid1a, Arid4a, Arid5b, Arl6ip5, Arnt2, Arpp21,
Ascc3, Asic2, Astn1, Astn2, Asxl1, Asxl2, Asxl3, Atad2b, Atf2, Atf6, Atg13, Atg16l1, Atg2a, Atg5, Atl1, Atp1a3, Atp1b3, Atp2a2, Atp2b1, Atp2b2, Atp2b4, Atp6v0a1, Atp6v0b, Atp6v0d1, Atp6v1b2,
Atp8a1, Atp8a2, Atp9a, Atp9b, Atpaf1, Atrx, Auh, Avl9, B3galt1, Bcl7c, Bdp1, Bicd1, Bicdl1, Bicra, Birc6, Bpnt1, Bptf, Brd1, Brd4, Brinp1, Brinp3, Brsk1, Bscl2, Bsn, Btbd9,
Btrc, Cab39, Cab39l, Cacna1b, Cacna1c, Cacna1e, Cacna2d1, Cacng3, Camk2a, Camk2d, Camta1, Canx, Carm1, Carmil1, Cask, Ccdc12, Ccdc136, Ccdc149, Ccdc57, Ccdc59, Ccdc66, Ccdc82, Ccdc85a, Ccdc90b, Ccdc92b,
Ccl25, Ccnc, Ccnt2, Cd46, Cd47, Cdc40, Cdc42bpa, Cdc42se2, Cdh10, Cdh12, Cdh13, Cdh8, Cdip1, Cdk12, Cdon, Cds2, Cdyl2, Cebpg, Celf1, Celf4, Cep112, Cep120, Cep164, Cep350, Cert1,
Cftr, Chd1, Chd3, Chd4, Chd8, Chga, Chic1, Chka, Chl1, Chn2, Chpt1, Chrm2, Ckb, Clasp1, Clec16a, Clip1, Clk2, Clock, Cnksr2, Cnot10, Cnot4, Cntn1, Cntn4, Cntn5, Coa8,
Cog3, Cop1, Copa, Copz1, Coq3, Coro1c, Cox5a, Cox8a, Cpe, Cpeb4, Cplx2, Cpne8, Creb1, Crebbp, Crim1, Cript, Cryl1, Csmd2, Csnk1d, Csnk1e, Csnk1g3, Cst3, Cstf3, Ctcf, Ctdspl,
Ctif, Ctnna1, Ctnnd2, Ctps2, Cttnbp2, Cttnbp2nl, Cul2, Cul4a, Cul5, Cwc27, Cwf19l2, Cxadr, Cyp7b1, Cyria, Cyrib, Dag1, Dcaf17, Dcaf5, Dcc, Dchs2, Dcp1b, Ddhd1, Ddhd2, Ddi2, Ddx17,
Ddx25, Ddx50, Ddx55, Dennd1a, Dgkh, Dhx30, Diaph1, Dimt1, Dis3l2, Disp2, Dlc1, Dlg1, Dlgap2, Dlgap3, Dlst, Dmxl2, Dnajb12, Dnajc11, Dnajc13, Dnajc15, Dnajc6, Dnajc8, Dner, Dnm2, Dnmt3a,
Dock11, Dock4, Dok5, Dpp3, Drc8, Drd2, Drg1, Dscam, Dtx1, Dusp15, Dvl1, Dym, Dync1i1, Dync1i2, Dync1li1, Dync2h1, Echdc1, Edc3, Eef1a1, Eef2k, Efl1, Ehmt2, Eif2ak4, Eif2s2, Eif3c,
Eif5, Elapor1, Elavl2, Elavl4, Ell, Elmo1, Elmod1, Elovl5, Elovl6, Emc10, Enah, Eno1b, Enox2, Entpd6, Ep300, Epb41l1, Epha7, Ephb2, Epn2, Eps15, Eps15l1, Erc1, Eri3, Erich3, Esco1,
Etfa, Etnk1, Exoc6b, Fam117b, Fam13b, Fam168a, Fam171b, Fam184a, Fam193a, Fam20b, Fam222b, Fam76b, Far2, Fars2, Farsb, Fbxl17, Fbxl5, Fbxo21, Fbxo34, Fbxo8, Fbxw11, Fcho1, Fcho2, Fchsd2, Fez1,
Fgf1, Fgf14, Fgfr2, Fhit, Fhl1, Fign, Flrt2, Fmn1, Fnip1, Fnip2, Fnta, Fntb, Foxo1, Frmd5, Fry, Fsd1, Fubp1, Fxr2, Fxyd4, Fyco1, Gabbr1, Gabbr2, Gabpb2, Gabra3, Gabrb2,
Gabrg3, Gad2, Galns, Galnt16, Galnt17, Galnt7, Gan, Gap43, Gapvd1, Garnl3, Gatad2b, Gbf1, Gclm, Gdap2, Gdnf, Gfm2, Gfpt1, Ggnbp2, Ghr, Gigyf1, Git2, Gk5, Gle1, Glp2r, Gls,
Gls2, Glt8d1, Glyr1, Gmeb1, Gng2, Gnl3l, Golga4, Gpatch1, Gpatch2, Gpcpd1, Gphn, Gpm6a, Gpm6b, Gpr137c, Gpr45, Gpr88, Gramd4, Grb10, Gria1, Gria2, Grid1, Grin1, Grin2b, Grina, Grip1,
Grm1, Grm7, Gsk3b, Gtf2i, Guf1, Gykl1, Haghl, Hdac1, Hdac3, Hdac5, Hdac8, Hdgfl3, Hectd4, Hecw1, Hecw2, Herc4, Hexa, Hint1, Hint3, Hip1, Hipk2, Hnrnpdl, Hnrnpr, Homer1, Hp1bp3,
Hpcal1, Hps4, Hs6st2, Hs6st3, Hsd17b4, Hsf2, Hsp90ab1, Hspa14, Hspa8, Hspa9, Htr2c, Htt, Ica1l, Ifrd1, Ift54, Igf1r, Ik, Il17d, Il1rapl1, Il1rapl2, Immt, Impact, Inafm1, Ing3, Inpp5a,
Insr, Ipo8, Iqgap1, Iqsec1, Itsn1, Jak2, Jakmip1, Jakmip2, Jkamp, Kalrn, Kansl2, Kansl3, Kat6b, Kazn, Kcna4, Kcnb2, Kcnd3, Kcnma1, Kcnq3, Kctd16, Kctd18, Kdm2a, Kdm3b, Kdm5c, Kdm6a,
Kdm7a, Khdrbs1, Khdrbs3, Kidins220, Kif13a, Kif13b, Kif21b, Kiz, Klhdc10, Klhdc2, Klhl29, Klhl32, Klhl4, Klhl8, Kmt5a, Kmt5b, Kras, Krcc1, Krit1, Ksr2, Ktn1, L1cam, Lamp2, Lamtor4, Lancl1,
Lars2, Lcorl, Ldah, Ldhb, Ldlrad4, Lemd3, Leng8, Lims1, Lin28b, Lin52, Lingo2, Lmbr1l, Lpgat1, Lrfn1, Lrp1, Lrp11, Lrp12, Lrpprc, Lrrc1, Lrrc20, Lrrc24, Lrrc3b, Lrrc45, Lrrc4b, Lrrc7,
Lrrfip1, Lrrtm4, Lrtm1, Lsamp, Luc7l3, Luzp1, Ly6h, Lyrm9, Lysmd2, Lyst, Mafg, Magi3, Maml2, Maml3, Man1a2, Man2c1, Map2, Map2k6, Map3k13, Map4, Map4k3, Map4k5, Mapk10, Mapre1, Mapre2,
Mapt, Mat2a, Mblac2, Mbnl1, Mbnl2, Mbp, Mcf2l, Mcrip1, Mctp1, Mcts1, Mdm4, Me2, Mecr, Med13, Megf11, Megf8, Metap1d, Mettl23, Mettl8, Mfap3, Mfsd6, Mgat3, Mgat5b, Mib2, Micu3,
Mid1, Minpp1, Mitf, Mllt1, Mllt10, Mob4, Morf4l1, Morn2, Mpc1, Mphosph8, Mprip, Mroh1, Mrpl38, Mrps18a, Msmo1, mt-Atp6, mt-Co1, mt-Co2, mt-Co3, mt-Nd1, mt-Nd2, Mta3, Mtcl2, Mtcl3, Mtmr3,
Mtor, Mttp, Mtus2, Myef2l, Myh10, Myo1c, Myo5a, Myt1l, Naa15, Naa20, Nacc2, Nagk, Nap1l5, Nasp, Naxd, Nbea, Nbeal1, Ncam1, Ncapd3, Nckap1, Ncmap, Ncoa2, Ncoa5, Ncor1, Ndfip1,
Ndrg4, Ndst2, Ndst4, Ndufaf2, Ndufaf5, Necab2, Negr1, Nek1, Nemf, Neo1, Nfat5, Nfkb1, Nfx1, Nim1k, Nin, Nipa1, Nisch, Nkain2, Nlgn1, Nlgn3, Nlk, Nme7, Nmt2, Nol4l, Nova2,
Npas3, Npc1, Nploc4, Nr2c2, Nr6a1, Nrbp2, Nrg1, Nrg2, Nrip1, Nrxn2, Nsd1, Nsmaf, Nsmce2, Ntan1, Ntm, Ntng1, Ntng2, Ntrk3, Nub1, Nubpl, Nucks1, Nufip2, Nup98, Nxn, Nyap1,
Oaz2, Odf2, Olfm2, Oprd1, Oprm1, Orc2, Orc4, Osbp, Osbpl6, Osbpl9, Oxct1, P4htm, Pacrg, Pacsin1, Pak5, Papolg, Paqr9, Parm1, Parva, Pbx1, Pbx3, Pcdh15, Pcdh17, Pcdh9, Pced1b,
Pcf11, Pcnx2, Pcsk1, Pcsk1n, Pcsk2, Pcyt2, Pdcd2l, Pde1b, Pde1c, Pde3a, Pde3b, Pde9a, Pdhb, Pdia3, Pdlim5, Pdzd8, Peak1, Peg3, Penk, Pgap1, Pgbd5, Pgr, Phactr1, Phactr3, Phf8,
Phip, Phtf1, Pi4ka, Pianp, Picalm, Pid1, Pik3ca, Pip4k2a, Pip5k1b, Pitpnm3, Pkn2, Plcb1, Plcb4, Plcg1, Plcl1, Pld5, Plekhm2, Plpp1, Plppr2, Plppr4, Plppr5, Plxna2, Pnisr, Podxl2, Pogz,
Polb, Polk, Polr2a, Polr3c, Pou2f2, Pou6f1, Ppfia1, Ppig, Ppm1e, Ppp1cc, Ppp1r11, Ppp1r12b, Ppp1r14bl, Ppp1r14c, Ppp1r2, Ppp1r9a, Ppp2r2a, Ppp2r2b, Ppp2r2c, Ppp2r5e, Prdm2, Prima1, Prkaa2, Prkag1, Prkar2b,
Prkcg, Prkcz, Prkdc, Prpf40b, Prpf4b, Prpsap2, Prrc1, Prune2, Psap, Psd3, Psma1, Psmc1, Psmd11, Psme4, Pstk, Ptbp2, Ptchd4, Pten, Ptn, Ptp4a3, Ptpn4, Ptpn5, Ptpn9, Ptpra, Ptprd,
Ptprm, Ptprn2, Ptpro, Ptprt, Ptprz1, Pura, Rab24, Rab30, Rab3b, Rab3c, Rab3gap2, Rab40c, Rab5b, Rabep1, Rabgap1l, Rabgef1, Rabl6, Rac3, Rad23b, Radil, Rap1gds1, Rapgef1, Rapgef6, Raph1, Rasa1,
Rasa3, Rasgef1b, Rasgrf1, Rb1, Rbfox1, Rbfox3, Rbm26, Rbm28, Rbm4b, Rbm5, Rcan1, Rdx, Reck, Reep5, Rere, Rev3l, Rfng, Rfx3, Rfx7, Rgmb, Rgs11, Rgs17, Rgs6, Rgs7, Rgs7bp,
Ric1, Ric8b, Rimbp2, Ripor2, Rit2, Rnf111, Rnf14, Rnf150, Rnf157, Rnf169, Rnf216, Rnft2, Rock1, Rora, Rph3a, Rpl11, Rpn1, Rprd1b, Rps6ka2, Rps6kb1, Rragb, Rragc, Rrm2b, Rrp1, Rsrc1,
Rsrp1, Rtl4, Rtn3, Rufy2, Rusc2, Rybp, Ryk, Sap130, Sarnp, Scaf11, Scaf4, Scai, Scaper, Scarb2, Scfd2, Scg5, Sclt1, Scn1a, Scn3b, Scn8a, Scn9a, Sdcbp, Sdk1, Sec14l1, Sec23a,
Sec24b, Sec61a2, Sec63, Secisbp2, Selenok, Selenoo, Serac1, Serinc5, Sesn3, Sestd1, Setd4, Setd7, Setx, Sez6, Sez6l, Sfmbt1, Sfmbt2, Sfswap, Sgk3, Sgpl1, Sh3gl1, Sh3glb1, Sh3rf3, Shank2, Sik2,
Sik3, Sike1, Simc1, Sirt7, Slc11a2, Slc1a2, Slc22a23, Slc24a5, Slc25a1, Slc25a26, Slc25a27, Slc25a40, Slc2a13, Slc35a1, Slc35b1, Slc35d1, Slc41a2, Slc44a1, Slc5a7, Slc6a15, Slc6a6, Slc7a14, Slc7a6, Slc8a1, Slc8a3,
Slf2, Slitrk5, Slx4ip, Smarca4, Smarcal1, Smarcb1, Smarcd3, Smc5, Smg1, Smg6, Smim13, Sms, Snap25, Snapc4, Snph, Snrnp70, Snrpb, Snrpn, Snx32, Snx5, Sobp, Sort1, Spag9, Spcs3, Specc1l,
Sphkap, Spock2, Spred1, Spred2, Sptan1, Srcin1, Srgap3, Srsf1, Srsf11, Srsf5, Ssbp2, St6gal2, St6galnac3, Stau2, Stk3, Stmn3, Stox2, Strn3, Strn4, Stxbp6, Styx, Sugp2, Svop, Syn2, Syn3,
Syndig1, Synj1, Syt7, Taf1, Taf1b, Taf3, Taf4b, Tanc1, Tango6, Taok1, Tapt1, Tardbp, Tasp1, Tax1bp1, Tbc1d22a, Tbc1d32, Tbc1d5, Tbc1d9, Tbck, Tcaf1, Tcp11l1, Tef, Tenm4, Tet3, Tex2,
Tex264, Tfdp2, Tfg, Thoc1, Thoc2l, Thra, Thsd7a, Thsd7b, Tia1, Timm22, Timm23, Timm9, Tjp1, Tle4, Tm6sf1, Tm9sf4, Tma7, Tmeff1, Tmeff2, Tmem117, Tmem130, Tmem132e, Tmem179, Tmem191, Tmem234,
Tmem50a, Tmem63b, Tmsb4x, Tmtc1, Tnfrsf21, Tnpo1, Tnrc18, Tnrc6a, Tnrc6c, Tom1, Tom1l2, Tomm40, Top1, Tpi1, Tpp1, Tra2a, Trank1, Trappc3, Trim33, Trmu, Trpc3, Trpc4ap, Trpc5, Trpm3, Trpm7,
Trrap, Tsc22d1, Tsen2, Tsg101, Tshz2, Tspan7, Ttc19, Ttc21b, Ttc28, Ttc3, Ttc4, Ttc7b, Ttll5, Ttr, Tubd1, Tulp3, Ubac2, Ubap2l, Ube2d3, Ube2g1, Ube2k, Ube2w, Ubl3, Ubqln1, Ubr2,
Ubxn4, Ubxn8, Uhrf2, Ulk2, Unc79, Uqcrc2, Usp16, Usp22, Usp29, Usp32, Usp33, Usp34, Usp36, Usp46, Usp9x, Ust, Utp14a, Uvrag, Uxs1, Vamp2, Vamp4, Vipas39, Vmp1, Vps13d, Vps39,
Vps41, Vps54, Vps8, Vstm5, Vta1, Vti1a, Vwc2l, Wasf2, Wasf3, Washc4, Wbp2, Wdfy3, Wdr17, Wdr20, Wdr36, Wdr45b, Wipf2, Wipi2, Wiz, Wnk1, Wnk2, Wscd2, Wwc1, Wwox, Xkr4,
Xpo6, Xrcc4, Xrn2, Xylt1, Yipf5, Yme1l1, Ypel2, Zbtb11, Zbtb7c, Zc2hc1a, Zc3h12c, Zc3h7b, Zcchc12, Zcchc8, Zdhhc21, Zeb1, Zeb2, Zfand6, Zfhx4, Zfp64, Zfp957, Zgpat, Zmat1, Zmat4, Zmiz1,
Zmynd8, Znrf1, Znrf3, Zranb2, Zswim5

Study: PMID:32681824
